Gene list: BRD-K10882151_BO2 (inhibits RAD51)_HT29_24.0_h_40.0_um
Species: Homo sapiens
Database: Harmonizome dataset LINCS L1000 CMAP Signatures of Differentially Expressed Genes for Small Molecules
Set type: small molecule perturbation
Association: gene-small molecule associations by differential expression of gene following small molecule perturbation
Measurement: gene expression by L1000 assay

Increased expression (162):
RND3, GPC1, SLC31A1, EMP3, CD55, CTH, SLC36A1, TXNRD1, WIPI1, PHLDA2, PI3, OSTM1, HPSE, LHFPL2, BLVRB, KRT6A, CRISPLD2, ATP6V1C1, TRIB3, AKR1C2, JMJD6, TDO2, KYNU, TMEM158, VEGFA,
SFN, STC2, GABARAPL1, BAG2, TFE3, IL11, STAB1, STXBP1, PHLDA1, BMP7, WBP2, PLOD2, EMC3, ABHD4, CEMIP, LAMA3, OSMR, GCLM, PLAUR, NNMT, BAG3, ODC1, CTSL, MAP1B, CDKN1A,
RHOQ, LMO4, PRDX1, HTATIP2, NIBAN1, MED13, ASNS, KCNK1, TGFA, CTSB, AIM2, CYP1B1, CST1, SLC7A11, GDI1, DNAJC6, IER5, ISG20, HSPA1A, CBR1, IFRD1, POPDC3, FOSL1, P4HA2, DDIT3,
SLC3A2, CALCOCO2, GRB10, RGS20, CLIC4, DKK1, PFKP, PMP22, GPM6B, NMRK1, HSPA6, ABCB6, GLIPR1, ALDH3A1, PLAU, POLD4, TNFRSF1A, TUBB2A, PMAIP1, CRISP3, STATH, SAT1, PCOLCE2, SLC38A6, HMOX1,
HERPUD1, SPRR3, MAP1LC3B, DUSP5, NQO2, CBR3, DNAJB2, SQSTM1, MICAL2, HSPH1, AKR1B10, UCHL1, CLU, G6PD, ITGA5, SLC2A1, CHST11, TIMP1, PHGDH, NBPF10, FZD7, HSPB8, ATP2B1, AKR1C1, PLPP3,
PROCR, SLC7A5, NEFL, SLC16A6, 1060P11.3, CLDN10, SPATS2L, RELB, NPC1, CD163, SMOX, DDIT4, OLFML2B, TNPO1, GCLC, S100P, FHL2, UGDH, EPHA2, CHIC2, GARS1, IL13RA2, ADM, PLIN2, BRD4,
STC1, ECM1, UPP1, CSTB, LYPD3, PTGES, SPOCK1, SMAD3, GFPT2, ABCA1, MCOLN1, LOXL2

Decreased expression (132):
A2M, AHCY, AHR, ALDH1A1, ANOS1, APEX1, ARHGDIB, ARID5B, ASRGL1, B3GNT1, C7, CCND2, CCNE2, CCNG1, CD200, CD24, CD320, CDK1, CFI, CLC, COL3A1, CPA3, CRIP1, CS, CYB5A,
DACH1, DCK, DDB2, DEPTOR, DHFR, DKK3, EDN1, ENPP2, ESR1, FABP1, FAM13A, FAR2, FCGBP, FEN1, FERMT1, FILIP1L, FLRT2, GATA2, GATM, GZMK, H1-10, H4C3, HADH, HLF, HOXA5,
ID1, ID3, ID4, IFITM1, IQGAP2, IVNS1ABP, KCTD12, KLHL9, LAMB1, LGALS4, LGR5, LIG1, LOXL1, LUM, LY75, LYZ, MCM2, MDK, MECOM, MEIS1, MGP, MMP9, MSH6, MXRA5, MYC,
MYLK, MYO5C, NEDD9, NFIB, NREP, NRIP1, OLFM4, PAFAH1B3, PALMD, PAN2, PCCB, PCLAF, PDCD4, PDGFC, PDZRN3, PEG3, PIK3C2B, PIK3R1, PLK1, PLN, PPA2, PRDX2, PRR15L, PTGER4, PTGS2,
PYCARD, RELN, RGCC, RGS1, RGS2, RNF128, RPS11, SALL2, SCGB2A1, SORL1, SOX4, SPARC, STMN1, SULT1C2, SYNCRIP, TARBP1, TGFBR2, THYN1, TLE1, TMPO, TOMM70, TOP2A, TPSAB1, TPSB2, TSEN2,
TSPAN6, TSPAN8, TYMS, UNG, VTCN1, WFDC2, ZFPM2
